Gene set: AE-00-NY23_10uM
Species: Homo sapiens
Database: Harmonizome dataset NIBR DRUG-seq U2OS MoA Box Gene Expression Profiles
Description: Dose=10uM, Englerin A, TRPC4 gene stimulator targeting TRPC4 (Novartis, 46242512)
Link: https://pubchem.ncbi.nlm.nih.gov/compound/46242512
Set type: drug perturbation
Association: gene-drug perturbation associations by differential expression of gene following drug perturbation
Measurement: gene expression by RNA-seq

Increased expression (12):
COX7C, KRT81, FBXW5, MYL2, RPS2, KRT18, ADGRG2, RPS28, KDM5B, IFI27L2, RPL23, MFGE8

Decreased expression (5):
SEC14L2, FIP1L1, NME1-NME2, POTEF, PSMC2
